Organism: Rattus norvegicus
Source: Enrichr library TG GATES 2020
Set type: genes differentially expressed in rat or human cells and tissues after a compound
Resource: https://toxico.nibiohn.go.jp/english/

Genes (133):
Akap8l St6galnac4 Nacc2 Ier5 Mef2a Il6r Crybg2 Kank2 Ripk4 Slfn3 Hsph1 Spc25 Zbtb7a Cdc20 Osgin1 Cdca2 Tsku Helz2 Tle1 Polg2 Kmt5a Taf15 Mx1 Tyms Cdk1
Pttg1 Usp2 Itsn2 Vgll4 Cul2 Slc34a2 Mms22l Ip6k2 TMEM170 Nfic Ninj2 Igfbp2 Trim36 Nusap1 Mup4l1 Ddx17 Mfsd2a Efna1 Elovl6 Slc44a4 Ect2 Ccnb1 Cdkn1a Ttc8 Zbtb4
Igg-2a Aldh1a1 Sema3c Kif20a Chmp1b Sertad3 Shcbp1 Aurka Dusp5 Extl1 Ugt2b34l1 Slc6a9 Serpina7 Knstrn Mcm6 Hsd3b7 Abcc8 Prps2 Cdkn3 Nfia Mt2 Zfp354a Mbnl2 Inhba Ube2c
Klf3 Fcgr3a Skil Epha2 Fam180a Ptgis Fmo5 Spc24 Gas5 Ago2 Aurkb Gsta3 Thoc2 Aff4 Dpcd Cited2 Nr0b2 Lurap1l Per1 Rcor3 Ppp1r10 Rnd3 Bag3 Pbk Wwc1
Clec4m Atosa Retreg1 Hmmr Nudcd1 Per2 Sdcbp2 Esrrg Tubb6 Tiparp Adra2b Phlda3 Ccnb2 Irf1 Homer1 Styxl1 Rasgef1b Noct Adh4 P2rx5 Zfp697 Cep170 Rchy1 Cmya5 Ccna2
Inhbe Ccnd1 Zkscan1 Proser2 Slc22a8 Parp14 Tsc22d3 Bub1

Set: 14d CLT
